# BRD-A18328003_GDC-0980_MCF7_24_h_0.04_um

Organism: Homo sapiens
Source: Harmonizome dataset LINCS L1000 CMAP Signatures of Differentially Expressed Genes for Small Molecules
Set type: small molecule perturbation
Association: gene-small molecule associations by differential expression of gene following small molecule perturbation
Measurement: gene expression by L1000 assay

Increased expression (29):
1060P11.3, A2M, ASPN, CADM1, CAMK2N1, CCN1, CD163, CD74, CRISP3, DSP, ECM1, GLUL, GSDME, GSN, H1-2, HSD17B11, IGL, MAOA, MT1X, NPDC1, NT5E, RFTN1, RPS6KA2, SELENOP, SFRP4,
SPRY1, TBX3, TIMP3, ZNF91

Decreased expression (10):
- CDC25A (cell division cycle 25A)
- PROM1 (prominin 1)
- DEFB1 (defensin beta 1)
- PTGS2 (prostaglandin-endoperoxide synthase 2)
- CYCS (cytochrome c, somatic)
- EIF5A (eukaryotic translation initiation factor 5A)
- TLR4 (toll like receptor 4)
- GSTP1 (glutathione S-transferase pi 1)
- GLIPR1 (GLI pathogenesis related 1)
- LAGE3 (L antigen family member 3)
